CPC016 A549 24H-rimexolone-10.0
Homo sapiens, Enrichr library LINCS L1000 Chem Pert

Set type: genes differentially expressed after treatment with a drug or compound
Resource: https://clue.io/

Up-regulated or higher (45):
TATDN2, TCTA, ABCD3, ADRA2B, ASB4, LGI1, CGGBP1, TNK2, ZNF451, ARID5B, TIPARP, APOBEC3A, PRCP, NOL3, SMYD3, ERAP1, FRZB, ABHD2, ADRA2A, BUB1, APEH, CASP6, CCDC144A, CLN3, DUSP3,
EHD2, CYTH1, TRIM13, CCDC59, CUL5, BMAL1, APBA1, RASGRF1, GNAT1, CRYGB, LAP3, CRYGC, PLS1, APOE, ARPC2, ADH5, C11orf71, ZNF816, AHNAK, CYP1A2

Down-regulated or lower (49):
- AAK1 (AP2 associated kinase 1)
- ABCA5 (ATP binding cassette subfamily A member 5)
- ABCA6 (ATP binding cassette subfamily A member 6)
- ACLY (ATP citrate lyase)
- AKT1 (AKT serine/threonine kinase 1)
- ALX3 (ALX homeobox 3)
- APMAP (adipocyte plasma membrane associated protein)
- ASS1 (argininosuccinate synthase 1)
- ATP2A3 (ATPase sarcoplasmic/endoplasmic reticulum Ca2+ transporting 3)
- ATP6V0A2 (ATPase H+ transporting V0 subunit a2)
- ATXN2L (ataxin 2 like)
- BRD3OS (BRD3 opposite strand)
- C6orf62 (chromosome 6 open reading frame 62)
- CACNA1I (calcium voltage-gated channel subunit alpha1 I)
- CALU (calumenin)
- CARMIL1 (capping protein regulator and myosin 1 linker 1)
- CD7 (CD7 molecule)
- CDKN2D (cyclin dependent kinase inhibitor 2D)
- DNTTIP2 (deoxynucleotidyltransferase terminal interacting protein 2)
- EDA2R (ectodysplasin A2 receptor)
- EIF4B (eukaryotic translation initiation factor 4B)
- EIF4EBP1 (eukaryotic translation initiation factor 4E binding protein 1)
- EPB41L1 (erythrocyte membrane protein band 4.1 like 1)
- EPHB2 (EPH receptor B2)
- FDFT1 (farnesyl-diphosphate farnesyltransferase 1)
- FTSJ1 (FtsJ RNA 2'-O-methyltransferase 1)
- GAPDH (glyceraldehyde-3-phosphate dehydrogenase)
- GNPDA1 (glucosamine-6-phosphate deaminase 1)
- GOLGA2 (golgin A2)
- HEY1 (hes related family bHLH transcription factor with YRPW motif 1)
- IGHM (immunoglobulin heavy constant mu)
- KLHL35 (kelch like family member 35)
- LAPTM4A (lysosomal protein transmembrane 4 alpha)
- LINC00574 (long independently transcribed non-coding RNA 574)
- LLPH (LLP homolog, long-term synaptic facilitation factor)
- MVB12B (multivesicular body subunit 12B)
- NALF2 (NALCN channel auxiliary factor 2)
- NPC1 (NPC intracellular cholesterol transporter 1)
- NPR2 (natriuretic peptide receptor 2)
- PLEKHH3 (pleckstrin homology, MyTH4 and FERM domain containing H3)
- PLXNA1 (plexin A1)
- PPID (peptidylprolyl isomerase D)
- PROS1 (protein S)
- PRPF18 (pre-mRNA processing factor 18)
- PTBP2 (polypyrimidine tract binding protein 2)
- RAC2 (Rac family small GTPase 2)
- SH3BP5 (SH3 domain binding protein 5)
- SNHG20 (small nucleolar RNA host gene 20)
- STX1A (syntaxin 1A)
